Experiment: ERG OE CD34 HUMAN GSE53665 RNASEQ DOWN
Species: Homo sapiens
Database: ChEA3 benchmark signatures
Content: genes that go down after a single transcription factor is knocked out, knocked down or overexpressed (GEO study)

Genes (262):
SELL, RPS25, NCOA4, SMARCC1, GANAB, MYC, MCM4, TOP1MT, MIS18BP1, TMPO, SRRM2, RPS4Y1, PDIA3, MMP2, KCNAB2, MTHFD1, CCDC14, PDIA6, SHMT2, DHX9, MAGED1, EEF1G, NONO, RAN, RPL12,
SSR2, HCLS1, IL7R, SRSF2, EIF5B, MDH2, MATR3, FABP5P11, SRGN, APLP2, SLC25A21, CCT4, HNRNPDL, NRIP1, SFPQ, P4HB, YWHAZ, MCM3, BAHCC1, MT-ATP6, NME2, ENO1, EIF3B, RPL29, HYOU1,
LPXN, ERAP1, CAPG, RPS20, YBX1, RPL6, CAT, DDOST, GTF2I, GSTP1, XPOT, HSPA5, BCLAF1, LARS1, EEF2, RPL9P8, PARP1, RANBP1, IQGAP1, NCAPD2, MCM3AP, RPL10A, MCM7, TXNRD1, ILF2,
IPO5, CANX, EIF4A2, TMBIM6, RPL35, CSDE1, PPIF, GAPT, HMGN1, KPNB1, ILF3, TOP2B, CHD4, ARL6IP1, RPS27, IKZF1, SF3B2, ITGA4, EIF3I, NT5DC2, RPL22L1, TFRC, RPS6, RPL26, PPIB,
MRPL3, ARPC3, EIF4G1, DDX3Y, NASP, IMPDH2, IPO4, MYO1G, TRIM28, AHCY, RBM3, RPS3, CCT6A, RPS16, RPL36, NPM1, ATP13A3, CCT3, APEH, UGGT1, TXNDC5, CYP1B1, KPNA2, DOCK2, TRIM25,
SLC1A4, NUCLEOLIN, PRTN3, HSP90AA1, SERBP1, HSP90AB1, HSPA8, NUCB2, PRKDC, PA2G4, CD38, LYZ, XRCC6, VAMP8, NUCKS1, ANKRD27, HMGB1, BRI3BP, TUBA1B, RPL8, CENPF, PRMT1, RSL1D1, IARS1, DDB1,
HSPA9, GCNT1, PEBP1, RPL4, LMNB1, DHFR, RPS5, CCT2, RPL27A, MPO, RPS26, HNRNPC, SLFN11, INSIG1, RPS18, DNPEP, PDCD11, TUBB4B, DDX18, EIF5A, GTF3A, RPS2, RRM1, TRA2B, TPI1,
RACK1, CCT5, PTPN13, TOP2A, CCT7, AMD1, RCC2, CDK6, GART, SND1, GSE1, CCT8, FNBP1, ATIC, HSPD1, EIF2AK2, PDIA4, POLE3, EIF4G2, XRCC5, FAM107B, EEF1B2, TUBA1C, HLA-DRB3, SOX4,
G3BP1, PRPF19, MAN2B1, AK2, RPL3, CNTRL, LDHA, TXLNGY, HNRNPA0, YWHAB, CLEC11A, CDCA7, IGFBP7, GLUL, SET, SNRPB, EPB41L3, RPL7A, RPSA, STMN1, LAIR1, TSPOAP1, PRSS57, NOLC1, SUPT16H,
ENPP2, EZR, PALM2AKAP2, HSP90B1, EIF6, MYB, IGLL1, STIP1, SURF4, PAICS, LPCAT2, ZC3H13, DDX21, CALR, ARHGEF6, RBBP7, NOP56, SORL1, SMARCA4, SSRP1, S100A9, RBMX, HNRNPK, SNRNP200, HSH2D,
RPL37, WARS1, XYLT1, FARSA, H2AZ1, GCN1, RPL41, FANCI, TUBB2A, TUFM, SRSF3, HNRNPA1
